Pravastatin (sodium)_PANC-1
Homo sapiens, Harmonizome dataset Tahoe Therapeutics Tahoe 100M Perturbation Atlas

Pravastatin (sodium) perturbation in PANC-1 cell line (Tahoe Therapeutics)

Set type: drug perturbation
Association: gene-drug perturbation associations by differential expression of gene following drug perturbation
Measurement: gene expression by RNA-seq

Increased expression (100):
- AKAP12 (A-kinase anchoring protein 12)
- VIM (vimentin)
- UACA (uveal autoantigen with coiled-coil domains and ankyrin repeats)
- ERRFI1 (ERBB receptor feedback inhibitor 1)
- AHNAK (AHNAK nucleoprotein)
- NPM1 (nucleophosmin 1)
- EIF3A (eukaryotic translation initiation factor 3 subunit A)
- HNRNPA2B1 (heterogeneous nuclear ribonucleoprotein A2/B1)
- S100A6 (S100 calcium binding protein A6)
- OGA (O-GlcNAcase)
- TAF1D (TATA-box binding protein associated factor, RNA polymerase I subunit D)
- NAP1L1 (nucleosome assembly protein 1 like 1)
- ZNF292 (zinc finger protein 292)
- FBL (fibrillarin rRNA 2'-O-methyltransferase)
- AFAP1 (actin filament associated protein 1)
- PDE10A (phosphodiesterase 10A)
- RPS3 (ribosomal protein S3)
- ITGA2 (integrin subunit alpha 2)
- CRIM1 (cysteine rich transmembrane BMP regulator 1)
- SUPT5H (SPT5 homolog, DSIF elongation factor subunit)
- BIRC6 (baculoviral IAP repeat containing 6)
- ZCCHC7 (zinc finger CCHC-type containing 7)
- EEPD1 (endonuclease/exonuclease/phosphatase family domain containing 1)
- DST (dystonin)
- RERE (arginine-glutamic acid dipeptide repeats)
- TMEM41B (transmembrane protein 41B)
- SEPTIN9 (septin 9)
- SMAD3 (SMAD family member 3)
- SLC35F3 (solute carrier family 35 member F3)
- RBM25 (RNA binding motif protein 25)
- RPS12 (ribosomal protein S12)
- SNX14 (sorting nexin 14)
- ATP13A3 (ATPase 13A3)
- CDK19 (cyclin dependent kinase 19)
- LUC7L3 (LUC7 like 3 pre-mRNA splicing factor)
- ACTN4 (actinin alpha 4)
- DGKD (diacylglycerol kinase delta)
- MYH9 (myosin heavy chain 9)
- HSP90AB1 (heat shock protein 90 alpha family class B member 1)
- ASAP2 (ArfGAP with SH3 domain, ankyrin repeat and PH domain 2)
- GPRC5A (G protein-coupled receptor class C group 5 member A)
- SET (SET nuclear proto-oncogene)
- DDIT4 (DNA damage inducible transcript 4)
- APP (amyloid beta precursor protein)
- TRPM7 (transient receptor potential cation channel subfamily M member 7)
- DHX32 (DEAH-box helicase 32 (putative))
- PRAG1 (PEAK1 related, kinase-activating pseudokinase 1)
- KCNMA1 (potassium calcium-activated channel subfamily M alpha 1)
- RTN4 (reticulon 4)
- MYOF (myoferlin)
- RPL4 (ribosomal protein L4)
- TRIO (trio Rho guanine nucleotide exchange factor)
- ESYT2 (extended synaptotagmin 2)
- PNISR (PNN interacting serine and arginine rich protein)
- PCBP2 (poly(rC) binding protein 2)
- THOC2 (THO complex subunit 2)
- GARS1 (glycyl-tRNA synthetase 1)
- SYNCRIP (synaptotagmin binding cytoplasmic RNA interacting protein)
- BIRC2 (baculoviral IAP repeat containing 2)
- KLF6 (KLF transcription factor 6)
- CKAP5 (cytoskeleton associated protein 5)
- DNAJC5 (DnaJ heat shock protein family (Hsp40) member C5)
- FDPS (farnesyl diphosphate synthase)
- POFUT4 (protein O-fucosyltransferase 4)
- KNOP1 (lysine rich nucleolar protein 1)
- HNRNPR (heterogeneous nuclear ribonucleoprotein R)
- GRK5 (G protein-coupled receptor kinase 5)
- PDGFB (platelet derived growth factor subunit B)
- FBXL4 (F-box and leucine rich repeat protein 4)
- PRELID2 (PRELI domain containing 2)
- KCNQ5 (potassium voltage-gated channel subfamily Q member 5)
- BDP1 (BDP1 general transcription factor IIIB subunit)
- RPL26 (ribosomal protein L26)
- RAI1 (retinoic acid induced 1)
- SREK1 (splicing regulatory glutamic acid and lysine rich protein 1)
- SBF2 (SET binding factor 2)
- SMAP1 (small ArfGAP 1)
- USP34 (ubiquitin specific peptidase 34)
- UGCG (UDP-glucose ceramide glucosyltransferase)
- MT2A (metallothionein 2A)
- SPATS2L (spermatogenesis associated serine rich 2 like)
- CACNG8 (calcium voltage-gated channel auxiliary subunit gamma 8)
- SERINC1 (serine incorporator 1)
- LRRFIP1 (LRR binding FLII interacting protein 1)
- KMT2C (lysine methyltransferase 2C)
- ANKIB1 (ankyrin repeat and IBR domain containing 1)
- RUNX1 (RUNX family transcription factor 1)
- NR6A1 (nuclear receptor subfamily 6 group A member 1)
- ANGPTL4 (angiopoietin like 4)
- GIGYF2 (GRB10 interacting GYF protein 2)
- RASA2 (RAS p21 protein activator 2)
- DYNC2I1 (dynein 2 intermediate chain 1)
- ANLN (anillin, actin binding protein)
- DNAJB6 (DnaJ heat shock protein family (Hsp40) member B6)
- SQLE (squalene epoxidase)
- TPD52 (tumor protein D52)
- BAIAP2L1 (BAR/IMD domain containing adaptor protein 2 like 1)
- AFDN (afadin, adherens junction formation factor)
- CAVIN1 (caveolae associated protein 1)
- HIVEP3 (HIVEP zinc finger 3)

Decreased expression (100):
GAPDH, VCL, RPS16, FTL, HSP90B1, EGR1, RPL35A, TMSB10, ERO1A, HSPA5, CTSD, ACTG1, LOC112694756, PDIA3, PKM, ICAM1, MED29, AKT2, SERPINE1, P4HB, HSP90AA1, FTH1, RAB7A, PHLDA1, RPLP1,
HMGA1, HUWE1, PABPC1, RPS24, FNDC3B, TM4SF1, POLR2A, MAP1B, ATP5F1B, ANXA2, ZSWIM6, VDAC1, TMEM123, RPS25, MYO1E, RPS23, PSMC4, TPT1, GNB1, LDHA, EIF4G2, TAX1BP1, ENO1, HMGB1, NUP98,
INTS6, CALR, POTEF, RPS5, PTPN14, TAPBP, FUS, RPL8, MAP1LC3B, OSMR, EIF1, RPL38, SPINT2, RAP1B, RPS10, RPL34, EPAS1, CCND1, BRD2, MKI67, HLA-B, YWHAB, RPS15, CARS1, RBM3,
SAMD4B, ABTB2, SQSTM1, ASNS, HNRNPK, RPLP2, TRIP12, SPRED2, H1-0, PPDPF, UPP1, CD44, EXT1, ZFAND3, IARS1, ARPC2, ARIH1, RPS13, RPS19, IFITM3, LOC102724023, TPM1, RPS14, KMT2A, RAB1A
